Organism: Homo sapiens
Source: Enrichr library LINCS L1000 Chem Pert
Set type: genes differentially expressed after treatment with a drug or compound
Resource: https://clue.io/

Up-regulated or higher (59):
ABCB6, ADGRA3, AKR1C2, ANKRD10, BHLHE40, C1R, CBR3, CBS, CCDC47, CDC25B, CPT1A, CSNK2A2, CYB561, CYP1B1, DDIT4, DKC1, ECM1, ENO2, EPHX1, ERAP2, FZD5, H2BC8, HMOX1, HSPD1, IL32,
IRAK1, LAMP1, LAMP3, LAPTM4B, LPL, LTB, MMP12, MSLN, NEAT1, NPY, P2RX5, PCDH9, PHGDH, PIR, PLS1, PLTP, PSD3, PTRH2, PUS7, RHOBTB3, RXYLT1, SCD, SH3YL1, SLC39A8, SLC7A11,
SOCS2, SQSTM1, TIPARP, TPD52, TRBC1, TRIM16, TSKU, TSPAN8, WDR45B

Down-regulated or lower (107):
- FCGBP (Fc gamma binding protein)
- RPS4Y1 (ribosomal protein S4 Y-linked 1)
- RGCC (regulator of cell cycle)
- MYO6 (myosin VI)
- SPDEF (SAM pointed domain containing ETS transcription factor)
- TGFB3 (transforming growth factor beta 3)
- BLVRA (biliverdin reductase A)
- GAS1 (growth arrest specific 1)
- BASP1 (brain abundant membrane attached signal protein 1)
- TMEM59 (transmembrane protein 59)
- CRABP2 (cellular retinoic acid binding protein 2)
- KRT15 (keratin 15)
- FZD2 (frizzled class receptor 2)
- AZGP1 (alpha-2-glycoprotein 1, zinc-binding)
- KRT23 (keratin 23)
- ECI2 (enoyl-CoA delta isomerase 2)
- TMEM50A (transmembrane protein 50A)
- MBP (myelin basic protein)
- NIBAN1 (niban apoptosis regulator 1)
- ID4 (inhibitor of DNA binding 4)
- PDCD4 (programmed cell death 4)
- PINK1 (PTEN induced kinase 1)
- GSTM3 (glutathione S-transferase mu 3)
- HEBP2 (heme binding protein 2)
- GARRE1 (granule associated Rac and RHOG effector 1)
- MYL12B (myosin light chain 12B)
- S100A4 (S100 calcium binding protein A4)
- ENPP1 (ectonucleotide pyrophosphatase/phosphodiesterase 1)
- BEX1 (brain expressed X-linked 1)
- SNAP25 (synaptosome associated protein 25)
- AKAP7 (A-kinase anchoring protein 7)
- CCNG2 (cyclin G2)
- EIF1AY (eukaryotic translation initiation factor 1A Y-linked)
- H4C3 (H4 clustered histone 3)
- CRYAB (crystallin alpha B)
- TWF2 (twinfilin actin binding protein 2)
- TXNIP (thioredoxin interacting protein)
- INHBB (inhibin subunit beta B)
- YPEL5 (yippee like 5)
- IFT20 (intraflagellar transport 20)
- CNN1 (calponin 1)
- HERPUD1 (homocysteine inducible ER protein with ubiquitin like domain 1)
- EFNA1 (ephrin A1)
- TRIM2 (tripartite motif containing 2)
- RNF103 (ring finger protein 103)
- CAMK2N1 (calcium/calmodulin dependent protein kinase II inhibitor 1)
- FDFT1 (farnesyl-diphosphate farnesyltransferase 1)
- RALB (RAS like proto-oncogene B)
- CCDC28A (coiled-coil domain containing 28A)
- FZD7 (frizzled class receptor 7)
- TLE2 (TLE family member 2, transcriptional corepressor)
- CD99 (CD99 molecule (Xg blood group))
- MAF (MAF bZIP transcription factor)
- DCTN3 (dynactin subunit 3)
- LXN (latexin)
- ID2 (inhibitor of DNA binding 2)
- CRIP1 (cysteine rich protein 1)
- SEMA3C (semaphorin 3C)
- PLAT (plasminogen activator, tissue type)
- ERBB2 (erb-b2 receptor tyrosine kinase 2)
- EFHD1 (EF-hand domain family member D1)
- RGS5 (regulator of G protein signaling 5)
- GTPBP8 (GTP binding protein 8)
- AMIGO2 (adhesion molecule with Ig like domain 2)
- CITED2 (Cbp/p300 interacting transactivator with ED-rich tail 2)
- FN1 (fibronectin 1)
- SMPDL3A (sphingomyelin phosphodiesterase acid like 3A)
- BCL6 (BCL6 transcription repressor)
- PBX1 (PBX homeobox 1)
- VAMP8 (vesicle associated membrane protein 8)
- WDTC1 (WD and tetratricopeptide repeats 1)
- PEG10 (paternally expressed 10)
- TPM1 (tropomyosin 1)
- CCN1 (cellular communication network factor 1)
- TSC22D3 (TSC22 domain family member 3)
- S100A6 (S100 calcium binding protein A6)
- RBKS (ribokinase)
- DDX3Y (DEAD-box helicase 3 Y-linked)
- SESN1 (sestrin 1)
- ARID4B (AT-rich interaction domain 4B)
- H2AZ2 (H2A.Z variant histone 2)
- COL13A1 (collagen type XIII alpha 1 chain)
- EAPP (E2F associated phosphoprotein)
- ITM2A (integral membrane protein 2A)
- KRT14 (keratin 14)
- LTBP2 (latent transforming growth factor beta binding protein 2)
- PSMD10 (proteasome 26S subunit, non-ATPase 10)
- GRB7 (growth factor receptor bound protein 7)
- FRAT1 (FRAT regulator of Wnt signaling pathway 1)
- CST3 (cystatin C)
- KRT5 (keratin 5)
- PEG3 (paternally expressed 3)
- CAP2 (cyclase associated actin cytoskeleton regulatory protein 2)
- PTGS1 (prostaglandin-endoperoxide synthase 1)
- AQP1 (aquaporin 1 (Colton blood group))
- TPM2 (tropomyosin 2)
- SCGB2A2 (secretoglobin family 2A member 2)
- IGKV3-20 (immunoglobulin kappa variable 3-20)
- BAMBI (BMP and activin membrane bound inhibitor)
- BTG2 (BTG anti-proliferation factor 2)
- CDC42EP3 (CDC42 effector protein 3)
- MARCKS (myristoylated alanine rich protein kinase C substrate)
- CKAP4 (cytoskeleton associated protein 4)
- KLHDC2 (kelch domain containing 2)
- GLRX (glutaredoxin)
- ARHGAP29 (Rho GTPase activating protein 29)
- SLC38A2 (solute carrier family 38 member 2)

Gene set: LJP006 SKBR3 24H-THZ-2-98-01-10
